# CA-23-BW20_10uM

Organism: Homo sapiens
Source: Harmonizome dataset NIBR DRUG-seq U2OS MoA Box Gene Expression Profiles
Set type: drug perturbation
Association: gene-drug perturbation associations by differential expression of gene following drug perturbation
Measurement: gene expression by RNA-seq

Dose=10uM, {1-[(5-Chloro-2,4-dimethoxy-phenylcarbamoyl)-methyl]-2,4-dioxo-1,4-dihydro-2H-quinazolin-3-yl}-acetic acid, S1PR2 antagonist targeting S1PR2 (Novartis, 24896589)

Increased expression (11):
- RPS28 (ribosomal protein S28)
- RHOG (ras homolog family member G)
- HSPB1 (heat shock protein family B (small) member 1)
- RPS11 (ribosomal protein S11)
- LMNA (lamin A/C)
- SNU13 (small nuclear ribonucleoprotein 13)
- DPM3 (dolichyl-phosphate mannosyltransferase subunit 3, regulatory)
- TIMM8B (translocase of inner mitochondrial membrane 8 homolog B)
- RPS5 (ribosomal protein S5)
- PHPT1 (phosphohistidine phosphatase 1)
- CDC20 (cell division cycle 20)

Decreased expression (20):
- PABPC1L (poly(A) binding protein cytoplasmic 1 like)
- SUMO2 (small ubiquitin like modifier 2)
- HIF1A (hypoxia inducible factor 1 subunit alpha)
- LSM1 (LSM1 homolog, mRNA degradation associated)
- MAP2K1 (mitogen-activated protein kinase kinase 1)
- NIT1 (nitrilase 1)
- ISCU (iron-sulfur cluster assembly enzyme)
- CDK13 (cyclin dependent kinase 13)
- LEMD2 (LEM domain nuclear envelope protein 2)
- SYNJ2BP (synaptojanin 2 binding protein)
- EIF4G2 (eukaryotic translation initiation factor 4 gamma 2)
- LARP4 (La ribonucleoprotein 4)
- SLC25A25 (solute carrier family 25 member 25)
- DHX16 (DEAH-box helicase 16)
- CACYBP (calcyclin binding protein)
- TFG (trafficking from ER to golgi regulator)
- NDUFS1 (NADH:ubiquinone oxidoreductase core subunit S1)
- HLA-B (major histocompatibility complex, class I, B)
- KDELR2 (KDEL endoplasmic reticulum protein retention receptor 2)
- UTP23 (UTP23 small subunit processome component)

Link: https://pubchem.ncbi.nlm.nih.gov/compound/24896589
